K-9944
Homo sapiens, Enrichr library LINCS L1000 Chem Pert Consensus Sigs

Set type: genes differentially expressed after treatment with a drug or compound
Resource: https://maayanlab.cloud/sigcom-lincs/#/Download

Up-regulated or higher (241):
PTHLH, TRIM16, POLR2I, SAT1, MID1IP1, ALDH1A1, MED13L, SYT1, PMAIP1, C1R, DOCK10, CLU, ANPEP, CD163, RAD23B, CRISP3, SC5D, FAM110B, PENK, ADM, ASNS, PGF, MSLN, ZNF423, DDIT3,
IFI27, WNT5A, STC2, AKR1C1, PSAP, PGD, HTATIP2, GPX3, RIOK3, AKR1B10, IL6ST, ST13, KLHL24, ECHDC2, AKR1C2, SLC48A1, SERTAD2, MAGED2, HSPA2, PDGFRA, MSMB, VTCN1, IGFBP4, IL1R1, ITGA6,
ME1, MAGEB2, SQSTM1, PTP4A1, UCHL1, SUSD5, PTN, NKX3-1, KLK3, TIPARP, BAG3, KAZN, HSPA1A, ALDH3A1, DLK1, TGFBI, MT1F, KDM6A, NLRP2, ABHD4, C1QB, LTF, OAT, ECPAS, GCLC,
FAM171A1, SLC12A2, CSTA, PIR, BIN1, PLBD1, TPD52L1, COLEC12, SFRP1, CHPT1, HIRA, LGALS3, NPL, RAP2A, MICB, EPHB3, RAB4A, CXCL1, CPT1A, TSC22D3, CTSB, HLA-B, FHL2, KCTD12, ODC1,
IRS2, FBN2, ARF1, COL4A2, PSMB8, C1QA, ABCC1, EMILIN1, HSP90B1, PSMB9, TNFAIP2, PLA2G2A, DHRS7, IFI30, APLP2, CREG1, RYR1, PROM1, HSPA4L, LAMA4, CSF1R, COL6A2, NUPR1, MXI1, PDIA3,
TNFAIP8, PPP1R3C, LMO4, CXCL5, GSR, TAP1, TMPRSS2, PDLIM4, KLK2, MMP9, EPHX1, ALDH1A3, LTBP2, AK1, HMOX1, HBB, UGDH, LDOC1, FUT8, CD14, DDIT4, NQO2, EEF1D, HSPA9, ISLR,
ALDH2, APOD, CXCL12, RRAGD, TXN, VWF, GDF15, CHI3L1, HSPB8, MCUR1, BAALC, KLK11, C5AR1, DNTT, ISOC1, PNMA1, BAD, ADIRF, TACSTD2, MLLT11, BTG1, SLC7A11, MX1, NRP1, ADA2,
NPC2, NUP50, SERPINH1, SERINC5, TBX3, CCN5, MAOB, ZBTB18, AZGP1, GALC, TMED5, PTGES, TMEM131L, C1S, GCLM, FTH1, ATF4, IGF2BP3, HSPA5, TTC39A, GREB1, TXNRD1, PLAAT4, CXCL6, NUDT4,
HEATR1, REST, CD99, KLK10, RPL39L, CRYAB, DNAJB1, AKR1C3, NID2, SQOR, NQO1, LRRC41, CHST15, NEFH, CHIC2, IGFBP2, PSAT1, NMRK1, SLC3A2, CBS, HSPA6, SLC7A8, MAFB, COL14A1, TRIB3,
GABRP, HLA-DPA1, KCNJ2, NOL3, SELENBP1, CXCL8, CCNG2, FCER1G, ADD3, GALNT7, HOXC6, S100P, AKAP12, S100A12, PLPP3, AMDHD2

Down-regulated or lower (248):
ABCB1, ABHD6, ACAA2, ACE2, ACSL5, ACYP2, ADAM28, ADAMDEC1, ADARB1, ADGRF5, ADH1B, AGRN, ALDOB, AMIGO2, ANXA4, AP1S2, APOH, APOLD1, AREG, ARHGAP15, ARHGEF3, ARPP19, ASAP2, ASPH, ASPN,
ATP5MC1, BEX1, BTG3, C1QTNF3, CADM1, CCL2, CCND2, CDC42, CEACAM1, CELSR2, CHGA, CHGB, CHN1, CHN2, CLC, CLIC5, CLTB, CNR1, COASY, COL3A1, COMMD8, CPA3, CPM, CRMP1, CTSV,
CXADR, CXCL14, CYB561, CYP3A5, DAXX, DDX1, DDX10, DEPTOR, DERA, DHRS11, DNAAF5, DNAJC22, DPP8, DUSP8, DUT, EDNRB, EIF4E2, EIF5B, ENC1, ENTPD3, EPS8L2, EREG, F3, FAM3C, FARP1,
FBP1, FDX1, FERMT1, FGFR3, FLRT3, FOSB, GCG, GCH1, GINS2, GOLIM4, GPC4, GPRC5A, GREM1, GRIA2, GRWD1, HACL2, HDAC9, HDC, HNMT, HOOK2, HOPX, HOXB7, HPGD, ICA1, ID1,
ID2, IL1B, INHBA, INSIG1, IQCE, IRF8, ITGA3, ITGB4, JAKMIP2, JAM2, JUP, KLF6, KLF9, KRT10, KRT17, KRT20, KRT6A, KRT6B, LAMP5, LGALS4, LMO3, LPL, LRRC17, LRRN3, LSM1,
LTBP1, LUM, LYPLA1, MAGEA3, MAP4K3, MCM6, MCTP1, MFNG, MICAL2, MLLT3, MREG, MRPL17, MRPL39, MRPL57, MRPS33, MYBL1, MYL12B, NEDD9, NME1, NPY1R, NR2F6, NR4A2, NTS, NUAK1, NUDCD3,
OAS1, OBSL1, OLR1, PAF1, PCK1, PCLO, PCNA, PDGFD, PDLIM1, PDLIM3, PGBD5, PIEZO2, PLAT, PLN, PLPPR4, PLS1, PLS3, PMEL, PNMA2, POLR1C, PON2, PON3, POSTN, PPIC, PPP1R13L,
PRR7, PSMA5, PUM3, RAB25, RAB38, RBM34, RBP4, RCAN1, RGS16, RGS4, RGS5, RHOBTB1, RNF128, RPA3, RPIA, RTN1, S100A2, S100A4, S100A7, SCD5, SCG2, SCG3, SEC14L1, SHOX2, SIGLEC15,
SLC19A2, SLC25A46, SLC26A2, SLC5A6, SLC75A1, SNRPG, SNX10, SPARC, SPINK1, SPON1, SPRR1B, SST, STARD7, STX7, SUGCT, SUPV3L1, SYT11, TFRC, TGFB1, THBS2, TIMM22, TIMM8B, TIMM9, TLE1, TM4SF4,
TMEM100, TMEM14A, TMEM158, TNFAIP1, TNFRSF11B, TNNT1, TOR4A, TOX3, TPBG, TPH1, TRIB2, TRIM29, TRIM37, TSPAN12, TXNDC9, TYRP1, UBE2V2, UPK1B, VGLL4, WDR7, WEE1, ZMYM2, ZMYND8
